SCA1_Knock-in_GDS1756_234_mouse_Forebrain tissue - 12 weeks of age
Mus musculus (genes given as human orthologs), Harmonizome dataset GEO Signatures of Differentially Expressed Genes for Gene Perturbations

Study: GDS1756
Link: http://www.ncbi.nlm.nih.gov/geo/query/acc.cgi?acc=GDS1756
Set type: gene perturbation
Association: gene-gene associations by differential expression of gene A following perturbation of gene B
Measurement: gene expression by microarray

Increased expression (267):
OTUD7B, CTRB2, CST7, KLRC1, POU5F1, KCNE5, MYO1G, TRAPPC5, GFI1B, CTLA4, DHX9, BSG, GNPNAT1, KRTAP15-1, NAXE, NKX2-1, SVEP1, KERA, MOGAT2, GLO1, HARS2, RAG2, SPECC1, MTDH, ENAM,
IRX6, MRPL51, TEC, EREG, PGAM1, CREB3L4, ADAM18, TLR1, TSSK2, ADRA2B, VPREB1, EN1, KCNJ5, TIMP1, SERPINB2, NUP85, ACSS2, GIMAP1, DLX6, TJAP1, NR4A3, CIDEA, TNFRSF11B, NTN4, TINAG,
PIP5K1C, ABCC6, ATP6V0D1, CSN3, ATP2C2, INSIG2, NTF3, E2F8, DMRT1, CEP295NL, NUDT19, MIPOL1, GCKR, SLC67A1, OR4E2, RIF1, TSKU, MPI, KANK2, HOXC9, CXCL16, CCT5, IKBKG, HSD3B2, TLR6,
RPL3L, IYD, IL5, MGARP, ATF7IP2, IGSF6, NIF3L1, TESMIN, WDR46, NAT2, TMPRSS2, HTR2C, CD70, TREH, ZNF189, NAGA, CMTR2, SPHK2, WARS1, CSK, SERPINA5, GHITM, CS, TEX101, RAD17,
TAS1R1, EXTL2, ELOVL3, ADAM12, STAC, POU1F1, UBLCP1, SLFN12L, SCN2A, UAP1L1, PMS2, SLC31A1, METAP1, DNMT1, AMH, CPB1, TAL1, MDP1, ABO, BCL2L15, TPI1, WNT3, GLG1, ROR2, RAD51,
ADTRP, INHBC, CTBP1, PTAFR, AARS1, BMP15, DMRT2, CEP152, CCKAR, NPR1, GUK1, ILDR1, HES7, ZNF426, EYA2, EGF, DVL3, IDNK, TMEM43, VPS28, DSN1, ENSA, ECHS1, BMPR1A, ATG16L1,
DNAJB13, HABP2, NUB1, TOMM20, MARK2, ATP1B4, HAUS2, TEP1, VPS4A, SRPK3, GUCA1A, PLIN5, C8A, MIOX, PTTG1, PRR3, SERPINH1, TMPRSS15, ZBTB12, TRADD, XTBD1, OTP, SUCNR1, BARX1, CAPZA3,
CRYBB2, GFI1, MBTD1, EEF1A2, MRPS28, PNO1, JPH2, SYCP3, MMP1, RARS2, PDCL2, MUC15, IL7, PCSK2, SASS6, HAO2, PRND, FGF2, CDC34, CTSG, PGK2, BSPRY, PCSK5, APOA5, CDK5RAP1,
SECTM1, CDC42EP5, ITPRID2, LCP1, CD1D, TEKT2, MYOT, CPEB1, GDPD2, MGAT5, RTKN2, BAIAP2L1, RP1, SOX4, TMBIM1, ZNF773, REM2, KRTAP1-3, AOX1, GBE1, SLC26A5, SLC35G6, VEGFC, SVOP, DHX15,
RAB14, GPX6, LSM3, TEX12, DHPS, TSPAN33, ATXN2, TAF8, GUCD1, SLC35F5, APOBEC2, LYPLAL1, ZNF593, MAPK12, OR8A1, PNPLA6, ACOX2, TWIST1, FOXO3, MIP, CENPH, ABCB8, FCER1A, GLRA4, VIL1,
SLC16A8, CYP19A1, ZFYVE27, THEM4, BTK, BAD, MAP3K3, SLAIN2, IL18R1, ZFHX4, LPIN3, HS3ST3A1, GP9, YIPF4, EPHB6, ABCC5, DMBT1

Decreased expression (210):
ACTR1B, ADAD1, ADCY4, AGR2, ALAS2, ALOX12B, ANGPTL3, AOC3, APLN, ARF3, ARHGEF40, ARMC10, ARSI, AS3MT, ASIP, ASPDH, ATL2, ATP5F1D, BCAT1, BCL2L1, BEST2, BMP10, BRIX1, C1QTNF3, C1R,
C8G, CA5B, CAPN9, CASP1, CBR1, CCDC127, CCDC175, CCN4, CCNB2, CD177, CD6, CENPA, CNTN3, COL6A3, COPA, COQ4, CORO2B, CREM, CRYBA4, CYP24A1, CYP39A1, DENND1B, DOLK, DRC2, EBI3,
EDN1, EEPD1, EFL1, EIF2AK3, ELF2, ENPP5, EPB41, EPS8L1, EXOSC9, FAM227B, FAM3D, FAM91A1, FGA, FGF19, FGL2, FKBP7, FOXD3, FUT2, FUT9, GABRD, GET4, GP5, GPR31, GPR83, GRIP1,
GSC, GTF3C2, HAO1, HDAC9, HELZ, HELZ2, HGD, HIBCH, HNRNPLL, HNRNPUL2, HOXD1, HOXD11, HSPA12B, IL16, IL2RA, INPP5K, ITGA4, KCNJ15, KCNJ8, KCNK10, KIAA1143, KLF3, KLHDC3, KLHL20, KLHL24,
KLHL36, KLK6, KRTAP3-1, LAMA4, LAT, LIMK1, LIX1, LOXL4, LRG1, LRP6, LSR, MACROD2, MAP2K4, MARVELD2, METTL27, MPC1, MRC1, MRPL40, MTMR1, MVD, MYF5, MYH4, MYL10, MYLK2, MYO18A,
MYO19, NANOG, NPY1R, OGA, OR5D16, ORAI1, PCBP1, PCNP, PDIA5, PECAM1, PFN2, PHEX, PHTF1, PIM3, PKIA, PLA2G5, PLEK2, POLR3K, POU3F2, PPA1, PRDX4, PRPF3, PSMD5, PTP4A1, RALGPS2,
RAPGEF1, RASGRF2, RASSF7, RBM5, REG4, RHOV, RNF151, RNF7, RPAP2, RSPO1, S100A13, SCD, SCGN, SCN7A, SCUBE1, SEMA3F, SET, SFN, SFXN4, SIGLEC8, SIGLEC9, SIX6, SLC6A2, SLCO1A2, SLTM,
SNX6, SP7, SPAG6, SPATA4, SSTR4, ST3GAL1, STK11IP, STX12, STX6, SYN3, SYNE4, TAF1B, TARS2, TECR, TENT5C, TERT, TFAP2D, THBS4, TMED3, TMEM106B, TMEM184A, TPP1, TRAF1, UBE2C, UBE4A,
UMOD, URI1, VIPR1, VRK3, WBP11, XPO4, ZBTB37, ZMIZ1, ZMYND11, ZNF280D
